Organism: Mus musculus
Source: Enrichr library Gene Perturbations from GEO
Set type: genes differentially expressed after knockdown, knockout, mutation or overexpression of the named gene
Resource: http://www.ncbi.nlm.nih.gov/geo/

Up-regulated or higher (303):
4930445E18Rik, 9130007G19Rik, A930018M24Rik, A930033H14Rik, AA386476, Abca8a, Abcb4, Abhd14b, Abhd3, Acaa1a, Acbd6, Ackr4, Adcy2, Adrb1, Agl, AI835735, AI847159, Akap11, Alad, Aldh3a2, Ampd2, Ank, Ankrd33, Apobec3, Armh4,
Arxes1, Arxes2, Asns, Atp10d, Atp5f1e, Atp5me, Atp5mf, Atp5pd, Atp6ap1, Atp6v0e2, AU014876, AW046287, C030009J22Rik, C1qb, C87487, Cacna1h, Camk2b, Camk2n2, Casp7, Cbx6, Ccdc136, Cdk5r2, Cdt1, Chchd10, Chgb,
Chrnb4, Ckb, Ckmt1, Clcn3, Clu, Cngb3, Cox4i1, Cox6b1, Crot, Crxos, Crygf, Csnk2b, Ctss, D9Ertd496e, Dct, Defa15, Defa22, Dpcd, Dusp26, Ece1, Eif1a, Elfn1, Elob, Elovl2, Elovl4,
Elovl5, En2, Eno2, Epha10, Epha8, Erich6, Eya1, Fam185a, Fam89a, Fau, Fhip2b, Fkbp9, Fmn1, Fnip2, Gabarap, Gas2, Gdpd3, Gm10221, Gm10709, Gm11772, Gm11847, Gm12508, Gm12669, Gm14326, Gm15706,
Gm16374, Gm19451, GM19831, GM20213, Gm20777, Gm38457, Gm4354, Gm4792, Gm5643, Gm5859, Gm6402, Gm9918, Gm9930, Gnat2, Gnb3, Gngt2, Gpat3, Gpr155, Gpsm3, Guca1a, Guk1, Gulo, H2-Q2, H2ac18, H2ac25,
H2bc13, H2bc21, H2bc4, H3c14, H3c15, Hba-a2, Hbb-b1, Hint1, Hk2, Hps4, Hsbp1l1, Hsdl1, Hspb6, Htra1, Idh3g, Ifrd1, Il11ra3, Il18, Kcne2, Kctd9, Klc3, Klhl5, Krt18, Krtap3-2, Lig1,
LOC100041885, LOC100044627, LOC100503055, LOC100505088, LOC102640479, Lrrc8b, Map6, Mims2, Moxd1, Mpdu1, Mppe1, Mrps21, Mtfp1, Mtnr1a, Naca, Ndufa13, Ndufa2, Ndufb3, Ndufb4c, Ndufs5, Ndufs6, Ndufv1, Nrcam, Ntm, Olfm1,
Opn1sw, Or52z1, Osgep, Otop3, Otud7a, Otx2, P3h3, Pam16, Pank1, Pard6b, Park7, Pcp2, Pde6c, Pde6g, Pde6h, Pde8b, Pdzd11, Pfdn5, Pgap4, Phpt1, Pink1, Plekhb2, Pnp, Pnp2, Pnpla3,
Polr2i, Pomp, Prdm8, Prickle2, Prmt8, Psenen, Psmb5, Psmb7, Rab3a, Rcvrn, Rerg, Rgl3, Riiad1, Romo1, Rp1l1, Rpl10, Rpl11, Rpl13, Rpl13a, Rpl17-ps10, Rpl18, Rpl18a, Rpl19, Rpl26, Rpl28,
Rpl34, Rpl36, Rpl37rt, Rpl4, Rpl5, Rpl7a, Rpl8, Rplp1, Rplp2, Rps10, Rps11, Rps14, Rps15, Rps16-ps2, Rps18-ps6, Rps19, Rps23, Rps26, Rps5, Rps6-ps4, Rps7, Rps8, Rps9, Rtkn2, Rtl8c,
Rtn4rl1, Sall3, Scg3, Sde2, Septin4, Shisal1, Six6, Slc17a7, Slc1a7, Slc25a33, Slc30a4, Slc37a4, Slc49a4, Slc6a6, Slc7a5, Smim13, Smim26, Smpdl3a, Smug1, Snhg4, Snrpd1, Snrpd2, Socs3, Sptssa, Srebf1,
Srl, Ss18l2, Ssr2, Strip2, Sv2a, Svip, Syt9, Tafa3, Tmem229b, Tmsb4x, Tnfsf9, Trappc2l, Trhde, Trim17, Ttr, Tuft1, Tyrp1, Uqcc2, Uqcrh, Usp2, Usp46, Vamp2, Vamp4, Wdr31, Wee2,
Wscd2, Wwc1, Zfp365

Down-regulated or lower (297):
2310007O11Rik, 2310035P21Rik, 2310058N22Rik, 2610021A01Rik, 3110073H01Rik, 4930406D14Rik, 5330409N07Rik, 5730458M16Rik, 5730478J17Rik, 5730480H06Rik, 5930436O19Rik, 6030458A19Rik, 6430598H11Rik, 9130403I23Rik, 9330159F19Rik, 9430081I23Rik, 9930017N22Rik, A130004G11Rik, A230055J12RIK, A230058F20Rik, A730073F16RIK, A930041H05Rik, Dcc, Acadm, Adgrl3,
Ago1, AI593442, Aldh1a1, Aldh6a1, Ankrd16, Ap1s2, Ap2m1, Ap3s1, Appl2, Arfgef3, Arhgap21, Arhgap44, Arid1a, Armcx1, Armcx3, Atp11b, B430316J06Rik, B930012P20Rik, Basp1, BC059841, Bclaf3, Bnip3, Brwd3, C030034E14Rik, Cacna1d,
Cadm1, Cadps, Cbln2, Cc2d2a, Ccdc126, Ccdc62, Ccna2, Ccndbp1, Ccng2, Ccp110, Cd164, Cd1d1, Cd200, Cd24a, Cdc42ep4, Cdh11, Cenpc1, Cep170, Cep290, Cers6, Chaserr, Chdh, Chodl, Chordc1, Cip2a,
Cks2, Cnep1r1, Cnga1, Cngb1, Cnn3, Col6a1, Cpne1, Crabp1, Ctnna2, Ctnnd2, Cttnbp2, D130084N16Rik, D14Ertd725e, D230044B12Rik, D430030G11Rik, D7Ertd183e, D9Ertd292e, Dach2, Dennd11, Dhrs3, Dner, Dpy19l4, Dusp1, Duxbl1, Dync1i2,
E230012J19Rik, E330018D03RIK, E430010N07Rik, Rho, Ebpl, Ep300, Ezh2, F2r, Fat1, Fat4, Fhod3, Fmnl2, Fnbp1l, Fos, Fosb, Frmpd2, Gad1, Gadd45a, Gas1, Gca, Gja1, Gje1, Gldc, Glra2, Gm14290,
Gm17066, Gnat1, Gnb1, Gpc2, Gpr137b-ps, Gpr137c, Gprasp1, Gria2, Gria3, Grm7, Gyg1, Hipk3, Hivep1, Hps5, Igdcc4, Igf2bp2, Insig1, Iqsec3, Ireb2, Ist1, Itgb8, Jchain, Jun, Kcnc2, Kdm1b,
Klhl7, Lamp2, Lamp5, Nrl, Leng8, LHFP, Lhx2, Lmo1, LOC100505027, LOC552906, LOC552908, Lratd2, Lrch2, Lrif1, Lrp4, Lrrfip1, Macroh2a2, Man1c1, Mapk1ip1l, Mbip, Megf10, Meis2, Mettl3, Mex3a, Miat,
Mical3, Mki67, Mlf1, Mtx2, Myb, Myo9a, Naa20, Nadk2, Nalf1, Ncapg2, Ndrg4, Neurog2, Nhlh2, Ninl, Nnat, Nnt, Nr2e3, Nr2f1, Nrbp2, Nsg2, Osbpl8, Pax7, Pde6b, Pdpn, Perp,
Phldb2, Pik3r3, Pipox, Pisd-ps1, Pisd-ps3, Pitrm1, Pla2r1, Plekha2, Ppip5k2, Ppp1r17, Ppp2r2b, Prc1, Prkar2b, Prkd1, Proser2, Psd2, Ptprz1, Pxdn, Rdh12, Reck, Reep6, Ret, Ric8b, Rims1, Rmst,
Rnd3, Sag, Robo1, Rom1, Rorb, Rpgr, Rraga, Rrm2, Samd7, Sat1, Scn3a, Scube3, Sema4g, Sertad4, Sh3bgrl, Shisa2, Sinhcaf, Sipa1l3, Slc27a2, Slc38a6, Slc6a1, Snhg11, Snhg14, Snord47, Sox2,
Spata1, Spock3, Srek1, St6gal2, Sulf2, Synpr, Tbc1d8, Tdrd7, Tfap2a, Tfap2b, Tigd3, Timm21, Tmeff1, Tmem18, Tmem181b-ps, Tmem68, Tmtc2, Tnfaip6, Tox3, Trank1, Trappc8, Trpc3, Tsc22d1, Tshz3, Tspan6,
Ttc9, Tubb2a, Ubp1, Uimc1, Vamp7, Vim, Vstm2a, Wdr11, Wsb1, Xkr6, Ypel4, Zbtb11, Zcchc9, Zfc3h1, Zfp1006, Zfp280c, Zfp386, Zfp458, Zfp518a, Zfp647, Zscan26, Zup1

Set: Nrl Deficiency mouse GSE4051 sample 264
Study: GSE4051
